# LJP006 BT20 24H-GSK-1059615-0.37

Organism: Homo sapiens
Source: Enrichr library LINCS L1000 Chem Pert
Set type: genes differentially expressed after treatment with a drug or compound
Resource: https://clue.io/

Up-regulated or higher (91):
- ABHD4 (abhydrolase domain containing 4, N-acyl phospholipase B)
- ACKR3 (atypical chemokine receptor 3)
- AKAP8L (A-kinase anchoring protein 8 like)
- ANO1 (anoctamin 1)
- APOD (apolipoprotein D)
- ARMCX1 (armadillo repeat containing X-linked 1)
- ASPM (assembly factor for spindle microtubules)
- AZGP1 (alpha-2-glycoprotein 1, zinc-binding)
- BST2 (bone marrow stromal cell antigen 2)
- CA11 (carbonic anhydrase 11 (inactive))
- CCDC28A (coiled-coil domain containing 28A)
- CCNG2 (cyclin G2)
- CDKN1B (cyclin dependent kinase inhibitor 1B)
- CITED2 (Cbp/p300 interacting transactivator with ED-rich tail 2)
- COL3A1 (collagen type III alpha 1 chain)
- CRIP1 (cysteine rich protein 1)
- CYTH1 (cytohesin 1)
- DEPP1 (DEPP autophagy regulator 1)
- ENPP2 (ectonucleotide pyrophosphatase/phosphodiesterase 2)
- ERBB3 (erb-b2 receptor tyrosine kinase 3)
- F13A1 (coagulation factor XIII A chain)
- FOXO4 (forkhead box O4)
- GABARAPL1 (GABA type A receptor associated protein like 1)
- GALNT6 (polypeptide N-acetylgalactosaminyltransferase 6)
- GATM (glycine amidinotransferase)
- GCC2 (GRIP and coiled-coil domain containing 2)
- GLUL (glutamate-ammonia ligase)
- GPX3 (glutathione peroxidase 3)
- GRB7 (growth factor receptor bound protein 7)
- H1-2 (H1.2 linker histone, cluster member)
- H2AC6 (H2A clustered histone 6)
- H2BC21 (H2B clustered histone 21)
- HBP1 (HMG-box transcription factor 1)
- HCLS1 (hematopoietic cell-specific Lyn substrate 1)
- HECA (HECA ribonucleoprotein granule regulator)
- HSD17B11 (hydroxysteroid 17-beta dehydrogenase 11)
- IFI6 (interferon alpha inducible protein 6)
- IFITM1 (interferon induced transmembrane protein 1)
- IFITM2 (interferon induced transmembrane protein 2)
- IGFBP7 (insulin like growth factor binding protein 7)
- INPP4B (inositol polyphosphate-4-phosphatase type II B)
- ISYNA1 (inositol-3-phosphate synthase 1)
- KIF14 (kinesin family member 14)
- KLF9 (KLF transcription factor 9)
- KLHDC2 (kelch domain containing 2)
- KLHL24 (kelch like family member 24)
- LGALS1 (galectin 1)
- LGALS8 (galectin 8)
- LRP10 (LDL receptor related protein 10)
- MAGED2 (MAGE family member D2)
- MFAP2 (microfibril associated protein 2)
- MVP (major vault protein)
- MYO6 (myosin VI)
- NBR1 (NBR1 autophagy cargo receptor)
- NCOA2 (nuclear receptor coactivator 2)
- NOTCH2NLA (notch 2 N-terminal like A)
- PDZK1 (PDZ domain containing 1)
- PDZK1IP1 (PDZK1 interacting protein 1)
- PIK3IP1 (phosphoinositide-3-kinase interacting protein 1)
- PLAGL1 (PLAG1 like zinc finger 1)
- PLCB1 (phospholipase C beta 1)
- POSTN (periostin)
- QPRT (quinolinate phosphoribosyltransferase)
- RBP1 (retinol binding protein 1)
- RETREG3 (reticulophagy regulator family member 3)
- RNASE1 (ribonuclease A family member 1, pancreatic)
- RNASE4 (ribonuclease A family member 4)
- RSRP1 (arginine and serine rich protein 1)
- RTN2 (reticulon 2)
- SAT1 (spermidine/spermine N1-acetyltransferase 1)
- SELENOP (selenoprotein P)
- SEZ6L2 (seizure related 6 homolog like 2)
- SH3BGRL (SH3 domain binding glutamate rich protein like)
- SMAD3 (SMAD family member 3)
- SOX4 (SRY-box transcription factor 4)
- SST (somatostatin)
- STAT6 (signal transducer and activator of transcription 6)
- STON1 (stonin 1)
- SYNE2 (spectrin repeat containing nuclear envelope protein 2)
- TANK (TRAF family member associated NFKB activator)
- TFF1 (trefoil factor 1)
- TMEM50A (transmembrane protein 50A)
- TMT1A (thiol methyltransferase 1A)
- TNFSF10 (TNF superfamily member 10)
- TPBG (trophoblast glycoprotein)
- TSC22D3 (TSC22 domain family member 3)
- TXNIP (thioredoxin interacting protein)
- VCAN (versican)
- WDR45 (WD repeat domain 45)
- WDTC1 (WD and tetratricopeptide repeats 1)
- YPEL5 (yippee like 5)

Down-regulated or lower (75):
- ACAT2 (acetyl-CoA acetyltransferase 2)
- AK4 (adenylate kinase 4)
- BNIP3 (BCL2 interacting protein 3)
- CAVIN1 (caveolae associated protein 1)
- CDC25A (cell division cycle 25A)
- CDC45 (cell division cycle 45)
- CDC6 (cell division cycle 6)
- CDK4 (cyclin dependent kinase 4)
- CSE1L (chromosome segregation 1 like)
- CSRP1 (cysteine and glycine rich protein 1)
- CYCS (cytochrome c, somatic)
- DHCR24 (24-dehydrocholesterol reductase)
- DHCR7 (7-dehydrocholesterol reductase)
- DKC1 (dyskerin pseudouridine synthase 1)
- ENO1 (enolase 1)
- FABP5 (fatty acid binding protein 5)
- FASN (fatty acid synthase)
- FOSL1 (FOS like 1, AP-1 transcription factor subunit)
- GADD45A (growth arrest and DNA damage inducible alpha)
- GGCT (gamma-glutamylcyclotransferase)
- GINS2 (GINS complex subunit 2)
- GNA11 (G protein subunit alpha 11)
- HMGCS1 (3-hydroxy-3-methylglutaryl-CoA synthase 1)
- HSPD1 (heat shock protein family D (Hsp60) member 1)
- IGHD (immunoglobulin heavy constant delta)
- IGHM (immunoglobulin heavy constant mu)
- IGKC (immunoglobulin kappa constant)
- IGKV1-5 (immunoglobulin kappa variable 1-5)
- IGL (immunoglobulin lambda locus)
- IGLJ3 (immunoglobulin lambda joining 3)
- IGLV2-23 (immunoglobulin lambda variable 2-23)
- IGLV3-19 (immunoglobulin lambda variable 3-19)
- KAZN (kazrin, periplakin interacting protein)
- KLF4 (KLF transcription factor 4)
- KRT13 (keratin 13)
- KRT18 (keratin 18)
- LAPTM4B (lysosomal protein transmembrane 4 beta)
- LGALS3 (galectin 3)
- MCM10 (minichromosome maintenance 10 replication initiation factor)
- MCM3 (minichromosome maintenance complex component 3)
- MCM6 (minichromosome maintenance complex component 6)
- MICAL2 (microtubule associated monooxygenase, calponin and LIM domain containing 2)
- MME (membrane metalloendopeptidase)
- MMP12 (matrix metallopeptidase 12)
- MOCOS (molybdenum cofactor sulfurase)
- MRPL12 (mitochondrial ribosomal protein L12)
- MRPL3 (mitochondrial ribosomal protein L3)
- MTHFD1 (methylenetetrahydrofolate dehydrogenase, cyclohydrolase and formyltetrahydrofolate synthetase 1)
- NOC3L (NOC3 like DNA replication regulator)
- NOLC1 (nucleolar and coiled-body phosphoprotein 1)
- NOP16 (NOP16 nucleolar protein)
- NOP56 (NOP56 ribonucleoprotein)
- ODC1 (ornithine decarboxylase 1)
- PAICS (phosphoribosylaminoimidazole carboxylase and phosphoribosylaminoimidazolesuccinocarboxamide synthase)
- PFKP (phosphofructokinase, platelet)
- PGM1 (phosphoglucomutase 1)
- PHLDA2 (pleckstrin homology like domain family A member 2)
- PMP22 (peripheral myelin protein 22)
- PPARG (peroxisome proliferator activated receptor gamma)
- PPP1R3C (protein phosphatase 1 regulatory subunit 3C)
- RANBP1 (RAN binding protein 1)
- RFC2 (replication factor C subunit 2)
- RPP40 (ribonuclease P/MRP subunit p40)
- RRS1 (regulator of ribosome synthesis 1)
- S100A2 (S100 calcium binding protein A2)
- S100A7 (S100 calcium binding protein A7)
- SFN (stratifin)
- SRPRB (SRP receptor subunit beta)
- TFRC (transferrin receptor)
- TIPIN (TIMELESS interacting protein)
- TLCD3A (TLC domain containing 3A)
- TPM1 (tropomyosin 1)
- WARS1 (tryptophanyl-tRNA synthetase 1)
- WDR3 (WD repeat domain 3)
- WSB2 (WD repeat and SOCS box containing 2)
